Organism: Homo sapiens
Source: Harmonizome dataset CMAP Signatures of Differentially Expressed Genes for Small Molecules
Set type: small molecule perturbation
Association: gene-small molecule associations by differential expression of gene following small molecule perturbation
Measurement: gene expression by microarray

Increased expression (100):
- ZNF230 (zinc finger protein 230)
- MICB (MHC class I polypeptide-related sequence B)
- RABGGTB (Rab geranylgeranyltransferase subunit beta)
- STYK1 (STY kinase 1)
- SLC7A11 (solute carrier family 7 member 11)
- SNAI2 (snail family transcriptional repressor 2)
- ZNF165 (zinc finger protein 165)
- NBL1 (NBL1, DAN family BMP antagonist)
- CASP7 (caspase 7)
- PPP4R3B (protein phosphatase 4 regulatory subunit 3B)
- ASPH (aspartate beta-hydroxylase)
- ZMYND8 (zinc finger MYND-type containing 8)
- DNAJB1 (DnaJ heat shock protein family (Hsp40) member B1)
- OSGIN1 (oxidative stress induced growth inhibitor 1)
- IFI27 (interferon alpha inducible protein 27)
- SLC5A3 (solute carrier family 5 member 3)
- CCNG2 (cyclin G2)
- HECW1 (HECT, C2 and WW domain containing E3 ubiquitin protein ligase 1)
- PLA2G3 (phospholipase A2 group III)
- NUP214 (nucleoporin 214)
- AMPD3 (adenosine monophosphate deaminase 3)
- RUNDC3A (RUN domain containing 3A)
- GABARAPL1 (GABA type A receptor associated protein like 1)
- NDUFB8 (NADH:ubiquinone oxidoreductase subunit B8)
- BAG2 (BAG cochaperone 2)
- ZSCAN26 (zinc finger and SCAN domain containing 26)
- IL6R (interleukin 6 receptor)
- RFPL3 (ret finger protein like 3)
- NR3C1 (nuclear receptor subfamily 3 group C member 1)
- HBEGF (heparin binding EGF like growth factor)
- ZNF10 (zinc finger protein 10)
- TBX3 (T-box transcription factor 3)
- KIR3DS1 (killer cell immunoglobulin like receptor, three Ig domains and short cytoplasmic tail 1)
- IRS2 (insulin receptor substrate 2)
- POPDC3 (popeye domain cAMP effector 3)
- NOTCH4 (notch receptor 4)
- BTN2A2 (butyrophilin subfamily 2 member A2)
- ADM (adrenomedullin)
- RNASE4 (ribonuclease A family member 4)
- BIN1 (bridging integrator 1)
- SERPINH1 (serpin family H member 1)
- SEL1L (SEL1L adaptor subunit of SYVN1 ubiquitin ligase)
- DHRS2 (dehydrogenase/reductase 2)
- MAP1B (microtubule associated protein 1B)
- ZNF329 (zinc finger protein 329)
- CHORDC1 (cysteine and histidine rich domain containing 1)
- HOXB2 (homeobox B2)
- ZNF227 (zinc finger protein 227)
- HFE (homeostatic iron regulator)
- SNAP23 (synaptosome associated protein 23)
- FGFR2 (fibroblast growth factor receptor 2)
- CLU (clusterin)
- GEM (GTP binding protein overexpressed in skeletal muscle)
- DIO2 (iodothyronine deiodinase 2)
- SH3BGR (SH3 domain binding glutamate rich protein)
- UNKL (unk like zinc finger)
- TNFSF9 (TNF superfamily member 9)
- JAG1 (jagged canonical Notch ligand 1)
- PRKCE (protein kinase C epsilon)
- EGF (epidermal growth factor)
- HIKESHI (heat shock protein nuclear import factor hikeshi)
- DNAJA1 (DnaJ heat shock protein family (Hsp40) member A1)
- CCDC186 (coiled-coil domain containing 186)
- BRF2 (BRF2 general transcription factor IIIB subunit)
- TRIM2 (tripartite motif containing 2)
- IFI6 (interferon alpha inducible protein 6)
- P4HA2 (prolyl 4-hydroxylase subunit alpha 2)
- MYL4 (myosin light chain 4)
- DNAJB4 (DnaJ heat shock protein family (Hsp40) member B4)
- GTF3C3 (general transcription factor IIIC subunit 3)
- ADCY7 (adenylate cyclase 7)
- SAMD4A (sterile alpha motif domain containing 4A)
- TES (testin LIM domain protein)
- HSPA6 (heat shock protein family A (Hsp70) member 6)
- CLCN4 (Cl-/H+ antiporter 4)
- MKNK2 (MAPK interacting serine/threonine kinase 2)
- HMOX1 (heme oxygenase 1)
- MXD4 (MAX dimerization protein 4)
- RGS2 (regulator of G protein signaling 2)
- CACYBP (calcyclin binding protein)
- VLDLR (very low density lipoprotein receptor)
- KLHL25 (kelch like family member 25)
- ERP44 (endoplasmic reticulum protein 44)
- DDIT4 (DNA damage inducible transcript 4)
- ANXA1 (annexin A1)
- HSPH1 (heat shock protein family H (Hsp110) member 1)
- ST3GAL5 (ST3 beta-galactoside alpha-2,3-sialyltransferase 5)
- LAMP1 (lysosome associated membrane protein 1)
- NUPR1 (nuclear protein 1, transcriptional regulator)
- CSRP2 (cysteine and glycine rich protein 2)
- MLLT11 (MLLT11 transcription factor 7 cofactor)
- SEC24D (SEC24 homolog D, COPII component)
- HSPA1A (heat shock protein family A (Hsp70) member 1A)
- BST2 (bone marrow stromal cell antigen 2)
- KLK6 (kallikrein related peptidase 6)
- RCAN1 (regulator of calcineurin 1)
- RFPL2 (ret finger protein like 2)
- DIP2C (DIP2 acetate--CoA ligase C (putative))
- HSPA4L (heat shock protein family A (Hsp70) member 4 like)
- NAP1L2 (nucleosome assembly protein 1 like 2)

Decreased expression (97):
- ACKR3 (atypical chemokine receptor 3)
- ADAM15 (ADAM metallopeptidase domain 15)
- ADGRA3 (adhesion G protein-coupled receptor A3)
- ASPSCR1 (ASPSCR1 tether for SLC2A4, UBX domain containing)
- BCL11B (BCL11 transcription factor B)
- BYSL (bystin like)
- CENPO (centromere protein O)
- CENPT (centromere protein T)
- CFAP44 (cilia and flagella associated protein 44)
- CIAO3 (cytosolic iron-sulfur assembly component 3)
- CLDN7 (claudin 7)
- COA7 (cytochrome c oxidase assembly factor 7)
- CTDP1 (CTD phosphatase 1)
- CYP1A1 (cytochrome P450 family 1 subfamily A member 1)
- CYP26A1 (cytochrome P450 family 26 subfamily A member 1)
- EGR3 (early growth response 3)
- EPN3 (epsin 3)
- ERCC4 (ERCC excision repair 4, endonuclease catalytic subunit)
- EXOSC9 (exosome component 9)
- FAAH (fatty acid amide hydrolase)
- FURIN (furin, paired basic amino acid cleaving enzyme)
- GFOD1 (Gfo/Idh/MocA-like oxidoreductase domain containing 1)
- GNL1 (G protein nucleolar 1)
- GPR19 (G protein-coupled receptor 19)
- HOXC13 (homeobox C13)
- HTRA2 (HtrA serine peptidase 2)
- ID1 (inhibitor of DNA binding 1)
- ID2 (inhibitor of DNA binding 2)
- IER2 (immediate early response 2)
- IL17RB (interleukin 17 receptor B)
- JUN (Jun proto-oncogene, AP-1 transcription factor subunit)
- JUNB (JunB proto-oncogene, AP-1 transcription factor subunit)
- KCNN4 (potassium calcium-activated channel subfamily N member 4)
- KDM5C (lysine demethylase 5C)
- KLF10 (KLF transcription factor 10)
- KLF11 (KLF transcription factor 11)
- LIG4 (DNA ligase 4)
- LINC00339 (long independently transcribed non-coding RNA 339)
- MAPKBP1 (mitogen-activated protein kinase binding protein 1)
- MMACHC (metabolism of cobalamin associated C)
- MMP9 (matrix metallopeptidase 9)
- MNX1 (motor neuron and pancreas homeobox 1)
- MOCS3 (molybdenum cofactor synthesis 3)
- MRM1 (mitochondrial rRNA methyltransferase 1)
- MYC (MYC proto-oncogene, bHLH transcription factor)
- N4BP3 (NEDD4 binding protein 3)
- NFKBIA (NFKB inhibitor alpha)
- NUP42 (nucleoporin 42)
- NXT1 (nuclear transport factor 2 like export factor 1)
- OPA3 (outer mitochondrial membrane lipid metabolism regulator OPA3)
- OR7E47P (olfactory receptor family 7 subfamily E member 47 pseudogene)
- OSGEPL1 (O-sialoglycoprotein endopeptidase like 1)
- P2RY2 (purinergic receptor P2Y2)
- PCDHA6 (protocadherin alpha 6)
- PCF11 (PCF11 cleavage and polyadenylation factor subunit)
- PGBD5 (piggyBac transposable element derived 5)
- POLR1G (RNA polymerase I subunit G)
- PRKCD (protein kinase C delta)
- PTCD2 (pentatricopeptide repeat domain 2)
- PTDSS2 (phosphatidylserine synthase 2)
- PUS1 (pseudouridine synthase 1)
- PWP2 (PWP2 small subunit processome component)
- PYCR3 (pyrroline-5-carboxylate reductase 3)
- RAPGEFL1 (Rap guanine nucleotide exchange factor like 1)
- RECQL4 (RecQ like helicase 4)
- RGS16 (regulator of G protein signaling 16)
- RHPN1-AS1 (RHPN1 antisense RNA 1)
- RIBC2 (RIB43A domain with coiled-coils 2)
- RIPK1 (receptor interacting serine/threonine kinase 1)
- RIPOR1 (RHO family interacting cell polarization regulator 1)
- RNF25 (ring finger protein 25)
- RRS1 (regulator of ribosome synthesis 1)
- SCO2 (synthesis of cytochrome C oxidase 2)
- SLC25A28 (solute carrier family 25 member 28)
- SLC44A1 (solute carrier family 44 member 1)
- SMAD7 (SMAD family member 7)
- SOX12 (SRY-box transcription factor 12)
- SPATA2L (spermatogenesis associated 2 like)
- SPRY2 (sprouty RTK signaling antagonist 2)
- STBD1 (starch binding domain 1)
- SYTL2 (synaptotagmin like 2)
- TAP1 (transporter 1, ATP binding cassette subfamily B member)
- TCHH (trichohyalin)
- TFAP4 (transcription factor AP-4)
- TFRC (transferrin receptor)
- TIMM9 (translocase of inner mitochondrial membrane 9)
- TNFRSF12A (TNF receptor superfamily member 12A)
- TRIM45 (tripartite motif containing 45)
- TRMT2A (tRNA methyltransferase 2A)
- TUT7 (terminal uridylyl transferase 7)
- UAP1L1 (UDP-N-acetylglucosamine pyrophosphorylase 1 like 1)
- UBQLN4 (ubiquilin 4)
- URB2 (URB2 ribosome biogenesis homolog)
- VEGFC (vascular endothelial growth factor C)
- WDR91 (WD repeat domain 91)
- ZCWPW1 (zinc finger CW-type and PWWP domain containing 1)
- ZXDC (ZXD family zinc finger C)

Gene list: tanespimycin-5223
